Set: ULK3 knockdown 96h A549
Species: Homo sapiens
Database: Enrichr library L1000 Kinase and GPCR Perturbations
Set type: genes differentially expressed after knockdown, knockout, mutation or overexpression of the named gene
Resource: https://clue.io/

Up-regulated or higher (300):
TUB, AKAP5, MED31, MTUS2, TRIM23, BTF3P11, USP34, RAB40C, ACP1, GDAP1, TRIM15, CTLA4, EPB41L4A, DPY19L1P1, NR2E3, NHLH2, ELP6, IL12RB1, MRAS, MMP28, DUX4L8, PCDHGA11, ART4, NOLC1, LUZP2,
CCT8L2, PDE7B, FBXL8, IGLV6-57, PRKCB, H2AC6, SPIN2A, ZNF324B, RUNX2, PSMD4, MRM1, UBQLN4, ESRRB, PTCD2, GRB10, MTMR8, XYLB, RNASE3, LCOR, SMC5, ZNF749, KRTAP1-3, RSAD2, XPNPEP3, METTL5,
PACS1, NACA2, ACKR2, IFNA2, WNT7A, TAS2R10, SIX5, TAOK1, FOXE1, CFAP46, CXCR3, C1orf216, ENOSF1, CYB5R1, ALDOAP2, FSTL4, FLJ42627, ALX4, NCR2, LRRTM4, IL26, TMEM204, IFNAR2, DCAF4, HTR7,
BRINP1, WHR1, RBM22, CDC16, FZD8, CBARP, ZNF154, ELAVL2, GNRHR, WARS2, EEF1G, GRIK4, PSORS1C1, TNFRSF4, RFXAP, PBOV1, KRT33A, UNC93A, CIITA, DELEC1, H4C13, B3GALT5, PRM2, MIR600HG, MYCT1,
SOX14, IREB2, NAT8B, IL15RA, DCAF1, FBXW10B, H2BC4, AHCYL2, RAD52, OR1F2P, LOC100130331, XCR1, FAM204A, CA10, BTG4, TCP10L3, EVI5, SI, OPN1SW, POU3F4, CFAP44, ITSN2, ARHGAP45, SOX11, FOXE3,
NPBWR2, KRTAP1-1, B3GALT1, HOXD12, KIF25-AS1, KCNE1, DPP3, CACNA1B, LOC729799, RING1, LARGE1, ARR3, FXR1, TAOK3, GUCY1B2, LBX1, DTNA, ERBIN, KCTD3, SOX1, SORT1, DDX6, C22orf31, RARB, GRIK1,
GNAT3, SEMA3D, FRS2, MTNR1A, ARB2A, H6PD, ZNF549, ABHD3, KCNV1, LOC400084, TAS2R9, EPCIP, NYX, SCAMP1, ADAM3A, ETV2, TBC1D22B, LINC00328, CELF1, OR2J3, MC5R, ZNF675, CST7, KRT24, MRPS2,
ZCWPW1, CDC27, SIRT4, SLC25A32, ADRB2, CRHR2, BTBD8, WIZ, NEUROG3, CDCA4, HS3ST3B1, ELL, PRP4K, CYRIB, B3GALT2, RERE, TMED7, ALDH3B2, SUPT7L, BMP8B, H4C7, KRTAP2-4, CTSD, LEFTY2, SMG7-AS1,
URB1, RASSF8, HTR3A, SLC39A9, MAGI1, EPHA5, GK2, ANKRD53, YEATS2, LOC100130741, PCDH9, ZFC3H1, PDE12, CHPF, SPAM1, RAD21L1, SIRT3, DRD3, CCAR2, SLC11A1, VENTXP1, TECTA, WDR45B, RUNX1, BMP7,
PPBPP2, AFF3, PAX4, OR7C1, PRX, PWP2, ID2B, FRK, P2RX3, DMP1, ADRA1A, NPVF, ANKS1B, STAT1, HOXB13, RXFP3, GTF2B, C3orf36, MYH7B, DSCR4, TRPC2, NEK4, DDR1-DT, CEBPG, AGAP2,
PRICKLE3, HCG4B, BICDL1, SPATA31F2P, MSRA, OR7E19P, AIM2, NAB2, C8orf44, RAD50, DPY19L2P2, RBBP9, ALPP, ZSCAN12, OTUD7B, CPLX2, ZKSCAN8, PSMB5, ZNF695, DIRAS2, TUBBP5, TRPM1, CEP68, SAP30L, KCNK15,
ZNF839, TULP4, CROCCP3, PKNOX1, ST18, NMBR, TAS2R13, NR3C1, CHML, KISS1, MAGEL2, MINDY3, ZNF556, IFIH1, SLC6A4, CYTH4, MAGEB4, ZNF395, LATS1, TIAM2, GPRASP3, KLHL12, H2AC15, GTF2E2, FABP2

Down-regulated or lower (300):
TUBB1, EDC4, PARP6, ANAPC15, GRTP1, XPO7, GRK6, TIAL1, DPYS, POLA2, ADAM19, WDR74, ETV6, FOXM1, ATP11B, POLR2L, DUS2, CLN6, CDC20, ITGB5, ZNF480, MRPS14, DECR1, PPM1F, CDK19,
TOPORS, MIS18A, FKBP8, RPS4Y1, KLC2, MRPL58, ARMH3, TINF2, TRPM8, CYB5R3, PRIM1, TP53BP2, LIMK1, MRPL11, RFC5, EPHX3, GAMT, DDX47, SLC34A1, RBM4B, FAM86C1P, RHBDL1, TLX1, FASTKD2, MRPL17,
AAGAB, LINC01963, ABCD3, SHB, MACF1, MBIP, RNF31, SUCLG1, NUP54, BANP, LSM2, SNRNP25, EXOSC2, RANBP10, HAND1, FAIM2, ZDHHC7, BUB1, RNF8, MEN1, POLR2C, MAP4K2, TIMM10B, SPHK2, NPAS1,
PTTG3P, TRMT1, GTF3C2, MKI67, RBL1, USP9X, TULP1, CYBC1, ARHGEF10L, TFB1M, ATP8A2, FASLG, PDK2, INVS, ANKHD1, PLXNB3, FAM53C, SLC18A1, CSNK1G2, PPRC1, NCAPH, SLC38A2, PHLPP2, B3GAT3, HSPE1,
KLHDC4, CCDC9, KLK12, CENPN, MTRR, DNM1, PRC1, SNHG14, TROAP, TADA3, CLP1, GTF3C3, ZNF35, PKIG, RPL14, NT5DC3, CYP7B1, EPN2, IL4, LGR5, LINC00115, SPMAP2, BMP15, HSPA8, TRPM3,
TKT, LINS1, ZNF787, EXOC6B, ATP2C2, DCAF10, MYO1B, DDX28, CNOT1, LRRC8E, CCZ1B, DCTPP1, GIPC1, TTK, ATP6V0C, DBNDD1, ERICH1, SLC9A7, PIN1P1, TPI1, PKD2L2, CAPN2, CERS2, POU2F1, AKAP11,
CNPPD1, C1orf159, COQ9, GGCX, GNA14, DPH2, LDB1, CDC7, ZNF195, HMGXB3, TRMO, CHUK, DDX31, PADI3, DDX19A, MLEC, TFCP2, NOL6, CDK12, TIMELESS, UBXN6, TNK1, SEMA4G, PHKA1, NAA11,
IDH3G, E2F2, SINHCAF, KIFC1, GCGR, CELSR3, MUC3A, FRG1, VAMP7, CASC3, TOMM70, KLHL20, CDC25A, THAP11, PKMYT1, GINS3, SUMO1, RARA, CBLB, ABRAXAS2, FAM3A, PEAK1, PAH, DAZAP1, SIPA1L3,
BCAM, CYP3A4, HDAC5, MAGOHB, ENDOU, HMGCR, MELTF, PHF8, UCP2, METAP1, HILPDA, MED21, LMBR1L, NIP7, ZNF701, NEK2, CYP4A22, WDR59, SMYD5, CUL2, POLDIP3, SOD3, BIRC5, INTS7, DERA,
HS3ST1, HJURP, SMARCC2, NEDD9, YOD1, OTOR, POLR3K, MAP4, TOP2A, SPTA1, MARK4, RFX7, EPB41L5, ASL, COA4, GGA3, SHCBP1, KIF2C, HMMR, BSN, BRD1, NUP88, KIF15, RNASEH1, TNFRSF21,
INPP5E, NUBP2, ATG4B, PIK3CG, CTNNA2, ADM, NENF, TMX4, NIPSNAP3B, PLD2, MTMR14, CHRNA9, SOCS1, JPT2, APTX, PAGR1, TMEM126B, PKN1, MBOAT7, CNPY2, WDR18, CSNK1G1, CFL1, PHKG1, PPP4C,
NUP93, DCAF17, BCKDK, CIAO1, ZNRD2, CALM3, SEMA4F, ASPM, SPRYD7, MYCBP2, FGF2, TYMS, PTTG1, RHBG, FAM89B, THAP10, VWA1, DOHH, ENAH, KIF13B, ZNF239, ERMAP, BRMS1, RBM5, PTK7
